# GSE242290 3 V 2 GLUTATHIONE HUMAN

Organism: Homo sapiens
Source: Enrichr library RummaGEO DrugPerturbations 2025
Set type: genes differentially expressed after treatment with a drug or compound
Resource: https://rummageo.com/

Up-regulated or higher (1687):
AAGAB, AASDHPPT, ABCB7, ABCD3, ABHD10, ABHD13, ABHD17B, ABHD6, ABI2, ACAA2, ACADM, ACLY, ACO1, ACSL1, ACTL6A, ACTR2, ACTR3, ACTR6, ACVR1B, ACVR2A, ADAM17, ADAM9, ADCK2, ADGRG6, ADIPOR2,
AFG3L2, AGA, AGPAT5, AGTPBP1, AHSA1, AIFM1, AIG1, AIMP1, AK1, AK2, AK7, AKAP7, AKR1A1, AKR1B10, ALDH18A1, ALDH7A1, ALDH9A1, ALDOB, ALG10B, ALG5, ALG6, ALG8, ALKBH2, AMFR, AMN1,
ANAPC4, ANAPC5, ANKRD44, ANKRD46, ANKRD49, ANO10, ANP32A, ANP32B, ANP32E, ANXA4, ANXA5, ANXA7, AP1S3, AP2B1, AP3B1, AP3M1, AP3S1, API5, APLP2, APOOL, APP, ARF4, ARG2, ARHGAP10, ARIH1,
ARL14EP, ARL3, ARL6, ARL6IP1, ARL6IP5, ARL6IP6, ARL8B, ARLN, ARMC1, ARMC10, ARMCX3, ARPC2, ARV1, ASAH1, ASB13, ASCC1, ASF1B, ASPH, ATAD1, ATF6, ATG10, ATG4A, ATG4C, ATG5, ATL3,
ATP1A4, ATP1B3, ATP2B1, ATP5F1C, ATP5PB, ATP5PD, ATP5PO, ATP6AP2, ATP6V0B, ATP6V1A, ATP6V1H, ATPSCKMT, ATRAID, ATXN10, AZIN1, B3GNT2, B4GALT4, B4GAT1, BAG4, BAG5, BARD1, BBS9, BCAP29, BCAP31, BECN1,
BET1, BEX3, BLOC1S2, BLOC1S5, BMP2K, BORA, BPGM, BPNT1, BRIP1, BROX, BRS3, BRWD1, BST2, BTF3L4, BTN3A3, BTNL2, BUB1, BUD23, BUD31, BZW1, C10orf88, C11orf58, C18orf54, C1GALT1C1, C1QBP,
C21orf91, C3orf38, C5orf22, C6orf62, C9orf40, CAAP1, CAB39, CACUL1, CACYBP, CADM4, CALU, CAMLG, CAND1, CANX, CAPN7, CAPZA1, CAPZA2, CARD16, CARNMT1, CASK, CBFB, CBLL1, CBR4, CBX1, CBX3,
CCDC25, CCDC28A, CCDC34, CCDC43, CCDC47, CCDC6, CCNA2, CCND2, CCNH, CCNT1, CCNY, CCT2, CCT3, CCT4, CCT5, CCT6A, CCT7, CCT8, CCZ1B, CD164, CD36, CD47, CD55, CD59, CD9,
CDC123, CDC23, CDC25C, CDC26, CDC27, CDC37L1, CDC42SE2, CDC45, CDC50A, CDC73, CDCA7L, CDK1, CDK17, CDK6, CDK8, CDKN2AIP, CEBPG, CENPH, CENPU, CEP41, CEP55, CEP57, CEP57L1, CEP76, CEPT1,
CERS6, CETN2, CETN3, CFAP20DC, CFAP298, CFAP36, CFAP97, CFDP1, CGB2, CHCHD6, CHML, CHMP2B, CHMP4B, CHMP7, CHORDC1, CHPT1, CHRNA5, CHURC1, CIPC, CISD1, CKAP4, CKAP5, CLCC1, CLCN3, CLIC4,
CLNS1A, CMAS, CMBL, CMC1, CMPK1, CMSS1, CMTM6, CNIH1, CNIH4, CNOT10, CNOT11, CNOT6, CNOT6L, CNOT8, CNPY4, CNTNAP5, COA3, COASY, COG5, COMMD10, COMMD3, COMMD7, COMMD8, COPB2, COPS3,
COPS4, COPS8, COQ2, COQ5, COX11, COX15, COX16, COX19, COX4I1, COX5A, COX6B1, COX6C, COX7A2, COX7A2L, COX7B, COXFA4, CPNE3, CPOX, CPSF2, CPSF3, CPSF6, CPT2, CPVL, CRADD, CREBL2,
CREG1, CRIPT, CRLF3, CRNKL1, CRTAP, CRYZL1, CSE1L, CSNK1A1, CSRNP3, CTDSPL2, CTNNA1, CTNNAL1, CTNNBL1, CTNND1, CTPS2, CTR9, CTSV, CUL1, CUL4B, CUL5, CUTA, CUTC, CWC27, CXADR, CXXC4,
CYB5B, CYCS, CYP51A1, DAD1, DARS1, DBF4, DBI, DBNDD2, DCBLD2, DCP2, DCTN2, DCUN1D1, DDRGK1, DDX10, DDX50, DECR1, DEGS1, DEK, DEPDC1, DEPP1, DERA, DERL1, DERL2, DESI2, DHFR,
DHRS7, DHRS7B, DHX15, DHX32, DHX40, DLAT, DLG1, DLGAP3, DMD, DMRTA1, DNAJA2, DNAJB11, DNAJB14, DNAJB6, DNAJC21, DNAJC3, DNAJC5, DNAJC7, DNASE2, DPM1, DPY19L1, DRAM2, DSC3, DSCC1, DSEL,
DSG2, DSTN, DTD1, DTD2, DTL, DTNBP1, DYM, DYNC1I2, DYNC2LI1, DYNLL1, EAPP, EBAG9, EBPL, ECI2, ECM2, EED, EEF1A1, EEF1AKMT2, EEF1B2, EHF, EIF1, EIF1AX, EIF2AK3, EIF2B3, EIF2S1,
EIF2S3, EIF3E, EIF3K, EIF3M, EIF4B, EIF4E, EIF4E3, EIF5, EIF5AL1, ELAC1, ELF2, ELFN1, ELMOD2, ELOVL1, ELOVL4, ELOVL5, ELOVL6, ELP4, EMB, EMC2, EMC7, ENAH, ENDOD1, ENOPH1, EPHA10,
EPRS1, ERG28, ERGIC2, ERI2, ERLEC1, ERLIN1, ERMP1, ERO1A, ERP29, ERP44, ESD, ESYT2, ETFA, ETFB, EVI5, EXD2, EXO1, EXOC2, EXOC4, EXOSC3, EXOSC7, EXT2, F11R, F2R, F2RL1,
FAABTP, FABP5, FAF1, FAM107B, FAM111B, FAM114A2, FAM117B, FAM162A, FAM171B, FAM177A1, FAM199X, FAM204A, FAM234B, FAM8A1, FANCM, FARSB, FASTKD1, FBXL4, FBXL5, FBXO11, FBXO3, FBXO45, FBXO8, FBXW11, FCGRT,
FDPS, FDX1, FEM1B, FERMT2, FEZ2, FGFBP3, FIG4, FIP1L1, FIRRM, FIS1, FKBP1A, FKBP4, FKBP5, FKBP9, FLVCR1, FNTA, FOCAD, FPGT, FRA10AC1, FRG1, FSTL1, FUCA1, FUNDC1, FUT8, FXR1,
FYTTD1, G3BP1, G3BP2, GALK2, GALNT1, GALNT18, GANAB, GATB, GATM, GCH1, GCNT1, GCNT4, GDAP1, GDAP2, GDI2, GET1, GFM2, GFPT1, GGCT, GGH, GGPS1, GHITM, GID8, GINM1, GINS1,
GINS2, GJB2, GK, GLO1, GLT8D2, GMFB, GMPR2, GMPS, GNA13, GNAI1, GNAI3, GNAQ, GNB4, GNG10, GOLPH3, GOLPH3L, GOLT1B, GON7, GOPC, GPAT3, GPATCH11, GPCPD1, GPD1L, GPHRA, GPKOW,
GPM6A, GPN3, GPR160, GPR180, GPR75-ASB3, GPRASP2, GPX8, GRPEL2, GRSF1, GSKIP, GSTM3, GSTO1, GTF2A1, GTF2E1, GTF2E2, GTF2H2C_2, GTF2H5, GTF3C3, GXYLT1, GYG1, H2AZ2, H3-3B, HACD1, HACD3, HADH,
HADHA, HAPSTR1, HAT1, HBS1L, HDAC2, HDAC8, HDGF, HDGFL2, HDIP1, HEBP1, HELLS, HERC4, HEXB, HHIP, HIGD1A, HINT2, HINT3, HLA-A, HLA-DPA1, HLA-E, HLTF, HM13, HMGB1, HMGCR, HMGN1,
HMGN4, HMGN5, HMMR, HMOX2, HNRNPA1, HNRNPA1L3, HNRNPA2B1, HNRNPA3, HNRNPC, HNRNPD, HNRNPH2, HNRNPH3, HNRNPM, HNRNPR, HPRT1, HS2ST1, HSD17B11, HSD17B12, HSD17B14, HSD17B4, HSD17B7, HSDL1, HSDL2, HSP90AA1, HSP90B1,
HSPA13, HSPA4, HSPA4L, HSPA5, HSPD1, HSPH1, HTATSF1, HYCC1, IARS1, IARS2, IDI1, IER3IP1, IFI30, IFT38, IFT52, IFT57, IFT88, IGBP1, IL10RB, IL1RAPL1, ILF2, IMMT, IMPACT, IMPDH2, INKA1,
INSIG1, INSIG2, INTS13, INTS14, INTS2, IPO11, IPO5, IPO7, IPO8, ISOC1, ITFG1, ITGA6, ITGB1, ITM2B, IVNS1ABP, IWS1, JPT2, JTB, KARS1, KATNA1, KBTBD3, KBTBD6, KBTBD7, KCNG3, KCNN4,
KDELR2, KDM1A, KDM3A, KDSR, KHDRBS1, KIAA0232, KICS2, KIDINS220, KIF2A, KLF3, KLHDC10, KLHL23, KLHL27, KLHL38, KLHL9, KYAT3, L2HGDH, LAMP2, LAMTOR5, LANCL1, LAP3, LAPTM4A, LARP4, LARS1, LAS1L,
LBR, LDAF1, LDHA, LDHB, LDHD, LDLR, LEMD3, LEPROTL1, LGALSL, LGR4, LLPH, LMAN1, LMBR1, LMBRD1, LMBRD2, LMNB1, LMO7, LNPK, LNX1, LOXL4, LPCAT1, LPGAT1, LRBA, LRIF1, LRPPRC,
LRR1, LRRC49, LRRC8B, LRRC8D, LRRC8E, LTA4H, LTAP1, LUC7L2, LUZP2, LYPLA1, LYSMD3, LZTFL1, M6PR, MACIR, MAD2L1, MAGOHB, MAGT1, MALSU1, MAN2A1, MANBA, MANEA, MANSC1, MAP1LC3B, MAP2K1, MAP2K6,
MAP4K4, MAP7, MAPK14, MAPK9, MAPKAP1, MARCHF5, MARCHF6, MAT2B, MATR3, MBOAT2, MBTPS2, MCL1, MCM10, MCTS1, MEAF6, MED12, MED18, MED28, MED31, MED4, MED6, MELK, MESD, METAP1, METAP2,
METTL15, METTL21A, METTL2A, METTL9, MFAP1, MFAP3, MFGE8, MFSD8, MGME1, MGST1, MIB1, MICOS10, MIER1, MINDY3, MINPP1, MIPEP, MKKS, MKRN1, MLEC, MLH1, MLLT11, MMAB, MMGT1, MMP1, MMS22L,
MMUT, MND1, MOB1A, MOGAT2, MORC4, MORF4L1, MORF4L2, MORN2, MOSPD2, MPC2, MPHOSPH10, MPHOSPH6, MPP2, MPP3, MPPED2, MPZL1, MRAS, MRE11, MRFAP1, MRPL16, MRPL3, MRPS10, MRPS17, MRPS22, MRPS27,
MRPS31, MRPS35, MRPS9, MSANTD3-TMEFF1, MSANTD4, MSH2, MSH3, MSMO1, MSRB1, MSRB2, MTARC1, MTCH2, MTDH, MTERF1, MTFR1, MTFR2, MTHFD1, MTHFD2, MTIF2, MTIF3, MTPAP, MTR, MTREX, MTX2, MUSK,
MYCBP2, MYL12A, MYL12B, MYO6, MZT1, NAA20, NAA30, NAA50, NAB1, NACA, NADK2, NAGA, NAMPT, NANOGP8, NANS, NAP1L1, NARS1, NAT8, NBAS, NBPF3, NBR1, NCAPG, NCAPG2, NCAPH, NCOA4,
NDC1, NDFIP1, NDFIP2, NDUFA5, NDUFA6, NDUFAF1, NDUFB5, NDUFC1, NDUFS2, NDUFV2, NEDD1, NEIL3, NEK2, NF2, NFE2L3, NFS1, NFYB, NGLY1, NIFK, NIPAL3, NIPSNAP2, NKAP, NKAPD1, NMD3, NOA1,
NOL10, NOLC1, NOMO2, NOPCHAP1, NPEPPS, NPM1, NRAS, NRBF2, NSA2, NT5C3A, NTAQ1, NUB1, NUCB2, NUCKS1, NUDCD1, NUDCD2, NUDT11, NUDT12, NUDT2, NUDT21, NUDT9, NUP133, NUP35, NUP37, NUP54,
NUS1, OARD1, OAT, OAZ2, OCIAD1, OCIAD2, OCLN, ODAD4, OGA, OLA1, OMA1, OR1F1, ORC5, ORMDL1, OS9, OSBP, OSER1, OSGIN2, OSTC, OSTM1, OTUD6B, OTULIN, OXCT1, OXSR1, P4HA2,
PA2G4, PACC1, PACRGL, PACSIN1, PAFAH1B1, PAFAH1B2, PAIP1, PAIP2, PALS1, PAQR3, PAQR5, PAQR7, PARL, PARN, PARP1, PAWR, PBDC1, PCCA, PCCB, PCDHAC2, PCDHB11, PCDHB5, PCLAF, PCMT1, PCNP,
PDAP1, PDGFRL, PDHA1, PDIA3, PDIA6, PDK3, PDPK1, PDZD8, PEBP1, PERP, PEX13, PEX7, PFN2, PGAP2, PGGT1B, PGK1, PGM1, PGM2, PGRMC1, PGRMC2, PHF14, PHF6, PHKB, PI4K2B, PICALM,
PIGC, PIGF, PIGK, PIGN, PIGP, PIGU, PIGV, PIGX, PIK3C3, PIK3CA, PIK3R4, PITRM1, PIWIL3, PJA1, PJA2, PKIA, PKM, PKN1, PLA2G12A, PLA2G4A, PLAA, PLGRKT, PLIN4, PLOD2, PLS1,
PMAIP1, PMPCB, PNMA2, PNMA8A, POC1A, POC1B, POGLUT2, POLA1, POLR1A, POLR1B, POLR1D, POLR1F, POLR1H, POLR2B, POLR2D, POLR2G, POLR3GL, POMK, POT1, PPA1, PPA2, PPIB, PPIC, PPID, PPIL4,
PPL, PPM1A, PPM1B, PPP1CB, PPP1R11, PPP1R2, PPP2CA, PPP2CB, PPP2R2A, PPP2R5A, PPP2R5C, PPP2R5E, PPP3CA, PPP3R1, PPP6C, PPT1, PRCP, PRDX3, PRDX4, PRDX5, PRELID2, PRELID3B, PREPL, PRG2, PRIM1,
PRIMPOL, PRKCI, PRKD1, PRMT5, PRMT6, PRNP, PRPF18, PRPF38A, PRPF40A, PRPS2, PRPSAP2, PRRC1, PRSS35, PRTFDC1, PRUNE1, PSEN1, PSENEN, PSMA3, PSMB1, PSMD10, PSMD12, PSMD14, PSMD4, PSMD7, PSME3IP1,
PSMG1, PSMG2, PSTPIP2, PTDSS1, PTER, PTGDS, PTGES3, PTPN11, PUS3, PUS7L, PWP1, PXMP2, PYGL, QARS1, QKI, QSOX1, QTMAN, QTRT2, R3HCC1, R3HCC1L, RAB10, RAB11A, RAB11FIP4, RAB13, RAB18,
RAB1A, RAB21, RAB28, RAB2A, RAB3GAP1, RAB3IP, RAB4A, RAD21, RAD23B, RAD51, RAD51C, RALA, RALGPS2, RAP1A, RAP1B, RAP2A, RAP2B, RAP2C, RASSF3, RBBP4, RBBP5, RBM27, RBM4, RBMX2, RBX1,
RC3H1, RCAN2, RCC2, RCN1, RDH10, RDH11, RDH14, RDX, RECQL, REEP1, REEP2, REEP5, RELL1, RFC2, RFT1, RFX3, RFXAP, RHEB, RHOA, RHOBTB1, RILPL2, RIMKLB, RIOK2, RIPK2, RLF,
RMDN1, RMI1, RMI2, RMND5A, RNASEH2A, RNASEH2B, RNASET2, RNF113A, RNF13, RNF130, RNF139, RNF14, RNF141, RNF145, RNF168, RNF170, RNF20, RNF8, RNFT1, RNGTT, RO60, RORA, RPE, RPIA, RPL17-C18orf32,
RPL22, RPL23A, RPL26, RPL27A, RPL39, RPL41, RPL5, RPL7, RPL7A, RPLP0, RPN1, RPN2, RPRD1A, RPS24, RPS3A, RPS6KA2, RPS6KA6, RPS6KB1, RRAGD, RRBP1, RRM1, RRM2B, RRN3, RSL24D1, RSPRY1,
RSRC1, RSRC2, RTF2, RTN3, RTN4IP1, RTRAF, RUVBL1, RWDD2B, RWDD4, RYK, S100PBP, SAAL1, SACM1L, SAFB, SAMD13, SAP18, SAR1A, SAR1B, SARAF, SAV1, SBNO1, SC5D, SCAMP1, SCARB2, SCD,
SCGB1D1, SCOC, SCPEP1, SDC4, SDHA, SDHB, SDHC, SDSL, SEC11A, SEC11C, SEC22A, SEC22B, SEC23B, SEC61G, SEC62, SEC63, SEH1L, SEL1L, SEL1L3, SELENOF, SELENOI, SELENOM, SELENOS, SELENOT, SEM1,
SENP8, SEPTIN2, SEPTIN7, SERBP1, SERGEF, SERINC1, SERINC3, SERINC5, SERP1, SERPINB9, SERPINF1, SET, SETD3, SF3B6, SFPQ, SFT2D1, SFT2D2, SFXN4, SGPL1, SGPP1, SH3BGRL, SH3D19, SHLD2, SHOC2, SHQ1,
SHTN1, SIAE, SIL1, SIRT1, SKA2, SKP1, SLC11A2, SLC16A1, SLC16A14, SLC16A6, SLC17A5, SLC18A3, SLC18B1, SLC19A2, SLC19A3, SLC25A14, SLC25A2, SLC25A21, SLC25A30, SLC25A40, SLC25A46, SLC25A5, SLC27A2, SLC30A5, SLC30A7,
SLC30A9, SLC31A1, SLC33A1, SLC35A3, SLC35A5, SLC35B4, SLC35F1, SLC35F5, SLC35G2, SLC36A4, SLC38A1, SLC38A9, SLC39A10, SLC39A11, SLC39A6, SLC39A8, SLC39A9, SLC44A1, SLC49A4, SLC4A7, SLC71A1, SLC71A2, SLC9D1, SLF1, SLFN11,
SLK, SLTM, SLX4IP, SMAD1, SMAD2, SMAD4, SMAD5, SMARCA1, SMARCA2, SMARCA5, SMARCAL1, SMARCC1, SMC3, SMG8, SMIM11, SMIM30, SMN2, SMNDC1, SMU1, SMYD3, SNCA, SNRPF, SNW1, SNX13, SNX14,
SNX18, SNX2, SNX3, SOAT1, SOD1, SP3, SPAG16, SPAG9, SPANXA2, SPCS1, SPCS2, SPCS3, SPG21, SPINT2, SPOCK1, SPTLC1, SPTSSA, SQLE, SRBD1, SRFBP1, SRGAP2B, SRP54, SRP72, SRPK1, SRPK2,
SRPRB, SRRM1, SRSF1, SRSF4, SSB, SSBP1, SSR1, SSR2, SSR3, SSX2IP, ST13, STAG2, STARD3NL, STARD4, STC2, STIP1, STK17B, STK26, STMN1, STOM, STRBP, STRN3, STT3A, STX19, STX6,
STX7, SUB1, SUCLA2, SUCLG2, SUDS3, SUGCT, SUGT1, SUMO1, SURF1, SURF4, SWAP70, SYAP1, SYCP2, SYNCRIP, SYPL1, TAF7, TAL1, TAPT1, TARDBP, TARS1, TASOR, TATDN1, TBC1D15, TBC1D23, TBC1D5,
TBCA, TBL1XR1, TBL2, TCEAL4, TCF7L2, TCP1, TCTN3, TDP2, TDRD7, TEFM, TEX10, TFAM, TGFBR1, THAP12, THNSL1, THOC2, THOC3, THUMPD2, TIFA, TIGD2, TIMM21, TIMMDC1, TIPRL, TLCD2, TM6SF1,
TM7SF3, TM9SF2, TM9SF3, TMA16, TMA7, TMBIM1, TMBIM4, TMBIM6, TMCO1, TMED10, TMED2, TMED3, TMED4, TMED7, TMED8, TMEM101, TMEM106B, TMEM117, TMEM123, TMEM135, TMEM144, TMEM14A, TMEM167A, TMEM170B, TMEM205,
TMEM208, TMEM209, TMEM237, TMEM245, TMEM258, TMEM263, TMEM33, TMEM35A, TMEM35B, TMEM38B, TMEM41B, TMEM47, TMEM50A, TMEM59, TMEM60, TMEM64, TMEM65, TMEM87B, TMEM97, TMEM98, TMOD3, TMPO, TMPRSS11D, TMTC3, TMX1,
TMX2, TNFAIP6, TNFAIP8, TOMM20, TOMM7, TOMM70, TOP2B, TOR1AIP2, TOR3A, TP53RK, TPD52, TPD52L1, TPI1, TPT1, TPX2, TRA2B, TRAM1, TRAPPC3, TRAPPC4, TRIAP1, TRMT10A, TRMT10C, TRMT1L, TRUB1, TSEN15,
TSFM, TSG101, TSLIG1, TSLIG3B, TSLP, TSNAX, TSPAN13, TSPAN2, TSPAN3, TTC19, TTC33, TTC39A, TTC39B, TTI2, TTL, TUSC3, TVP23B, TWF1, TWSG1, TXLNG, TXN2, TXNDC15, TXNDC9, TXNRD3, TYW1,
TYW2, UAP1, UBA6, UBC, UBE2A, UBE2B, UBE2D2, UBE2D3, UBE2K, UBE2N, UBE2V2, UBE2W, UBE3A, UBQLN1, UBR7, UBTD2, UBXN1, UBXN7, UCHL5, UFL1, UFM1, UGDH, UGP2, ULK4, UMAD1,
UPF3B, UQCRC2, UQCRFS1, UQCRH, USO1, USP12, USP33, USP48, UTP6, VAMP4, VAMP7, VAPB, VBP1, VCPIP1, VDAC1, VDAC2, VDAC3, VMP1, VPS26A, VPS35, VRK1, VSIG1, VTI1A, WASHC5, WASL,
WBP1L, WDHD1, WDR3, WDR41, WDR48, WDR70, WDR82, WDR89, WLS, WWOX, XPO1, XPOT, XRCC5, XRCC6, XRN2, YAF2, YES1, YME1L1, YTHDC1, YWHAB, YWHAE, YWHAG, YWHAQ, YWHAZ, YY2,
ZBTB10, ZC3H13, ZCCHC4, ZCCHC7, ZDHHC13, ZDHHC2, ZDHHC20, ZDHHC4, ZDHHC6, ZFAND1, ZFP90, ZMAT2, ZMPSTE24, ZMYM4, ZNF17, ZNF197, ZNF260, ZNF277, ZNF322, ZNF326, ZNF391, ZNF410, ZNF451, ZNF483, ZNF638,
ZNF664, ZNF665, ZNF670, ZNF706, ZNF730, ZNF770, ZNF772, ZNF780A, ZNF83, ZNG1B, ZW10, ZWINT

Down-regulated or lower (980):
GOLGA2, CSNK1D, NRIP2, USP50, STX1A, PKD1, CDK10, MMP14, MAP4K2, RNF123, LOC102724560, ARHGEF17, ST6GALNAC6, NUP85, IDUA, SRPK3, ALKBH6, GGA1, USP19, LTK, PPP1R37, DCST1, FANCA, SLC41A1, KIF26A,
ANKRD13D, DECR2, BRD10, LOC107987479, LY6G5B, PAQR6, ZBTB3, SLC26A6, BTAF1, NAA40, WDR6, SPACA6, PIAS4, CHRAC1, FLG2, TAF1C, ZZEF1, GTSE1, GLYCTK, ZNF609, RPS6KL1, NEIL1, ZNF479, PROC, CITED1,
GIGYF1, TTC31, TGM1, SLC45A2, AGAP5, RPP21, VEGFB, SACK1E, LZTR1, NPIPB7, JADE2, SALL1, MAU2, SLC25A22, EHD3, TBC1D10A, XAB2, AKAP17A, GOLGA8B, LCAT, GNG13, DNAH17, IVD, TSNAXIP1, MIB2,
POLE, CILP2, ABCD4, MYOCD, TUBGCP6, ACACB, PCGF1, PAXIP1, MED22, HGS, GATD1, AAK1, ZBTB40, DCAF15, MOV10, TFR2, PROCA1, SOX1, PGP, ATP2A1, POLN, DOK3, EPHB6, UBAP1L, CXXC1,
CCDC116, PLEKHG4B, SFSWAP, STING1, PDPK1, GALNS, RBP5, PACS2, ZIC5, SGSH, ARGLU1, IRX5, MUSTN1, TRABD, ANK1, WDR62, CYBC1, UAP1L1, SUN2, MINK1, FOXD4, CCDC93, CRAMP1, PHF1, IL9R,
UNK, CNTN3, TRMU, SCN8A, CEP170B, RBM33, FZR1, ZNF417, CPNE7, STRIP1, ALX4, MCRIP2, SULT1A1, ZNF574, SGSM2, MFAP4, POLM, CLASRP, RSKR, ARHGAP45, EP300, MED24, TNFAIP2, SUPT7L, KIF22,
ZNF618, STK36, RHBDD3, UNKL, ZNF587, GFUS, ANKRD23, AP5Z1, CDH24, KAT2A, PGAP3, SMYD4, GVQW3, REC8, MAML1, FBXL12, SYMPK, TPRN, OXER1, SPEG, ADARB1, TCF25, HINFP, PLEKHO2, CPSF7,
CFAP119, ITFG2, VAMP1, ULK3, PBX4, TMEM44, FOXM1, GJA1, CAPN15, HAUS5, POLD1, LAMA5, TCEAL8, ARFIP2, ZNF839, SKOR2, CARD19, NBPF15, RNF126, GPT, PCNT, HCN3, WDR27, MC1R, QTGAL,
MOCOS, PLK1, INPP5E, QRICH1, GNRH2, CORO6, C19orf25, SEMA3B, PPIP5K1, TNFRSF25, MAP1S, TBC1D20, FBF1, MTHFSD, NISCH, RTEL1, SLC8B1, PI4KA, AQP5, NCOA6, SFMBT2, NECAB3, LRRC45, BRD1, TRAF4,
GALR2, MNMIP1, HAGHL, PRODH, THBS3, C2CD2L, C22orf23, KRABD3, KDM5C, KEL, PHKG2, GABBR1, MYO19, LRCH3, SLC39A13, NRBP2, ADM5, NCKAP5L, DGAT2, SPNS2, CLCN2, SBNO2, STK11, ZNF814, ANKMY1,
ADCY6, RHOT2, CCDC88C, AGAP1, CCDC85C, FREY1, TRMT2A, DVL3, SPIRE2, CASKIN1, ATG2A, TRIM3, ADAMTS10, PHETA1, ZFTRAF1, ATG4B, PLA2G12B, ADAT3, CYTH2, MED16, MXD3, PAPLN, TMEM80, MAPKBP1, CARS2,
IL11RA, SEC14L3, FERMT3, MUS81, NEURL4, HSF1, SETD1A, SCX, FAM229A, RECQL4, ARAP1, KMT2B, GLI2, TPCN1, STAT5B, ATP8B2, WDR45, HOXA6, KAT2B, SPHK2, PROZ, MAP2K7, CREBBP, SLC75A1, DBF4B,
NBEAL2, PLEKHM2, ZC3H7B, TTLL3, MAGI1, ERCC1, S100A1, NKTR, RAET1E, WDR81, FMC1-LUC7L2, TCIRG1, AKAP8L, CATSPERQ, MZF1, MTFR1L, FHIP2B, TPGS1, KHDC1, DMAP1, MLST8, ADGRD2, FBXL8, CCDC142, CNTROB,
RHBDF1, KIFC2, PRR5, GRAMD1A, CCDC183, CENPT, C2orf68, POLL, TRIOBP, FBXL14, TENT4A, ATXN7L2, AGAP6, HEXD, EWSR1, HECTD4, MTA1, AP1G2, C8orf82, MBD1, CDC42BPB, HAMP, RFNG, ZNF335, SAPCD2,
RBM5, CUEDC1, LPIN3, KMT2D, DZIP1L, ANKRD39, AOC2, COL7A1, SPPL2B, PKMYT1, TEPSIN, RAVER1, ADCY1, DENND4B, CAPN10, MOK, ARHGAP29, METAP1, TAF6L, SRRM2, NPIPA9, NSD2, NAA60, ACCS, ZNF500,
LTB4R, LRRC57, NUDT13, DNASE1, BNIPL, RGS12, DXO, ITGA7, IL3RA, CLCN7, ZNF70, ATG16L2, CDCA3, GBA2, HPS1, LENG8, TMEM129, PLEKHH1, NUP62, ZNF667, KPTN, MATCAP1, INF2, DDX11, FAM124B,
SSH3, ZIC1, CSK, ARHGEF1, IDH3G, PITPNM2, ARHGAP8, GRK2, TUT4, NNMT, SLC25A37, METAP1D, DALRD3, NBPF14, DGKZ, MRPS25, METTL22, P3H4, CAMK2G, TRPC4, PIAS3, MAP3K3, SNAPC4, MICAL1, SIN3B,
ARFGAP1, CC2D1A, TRAIP, DNHD1, FAM219B, LRP3, TMEM89, MIGA2, KIF19, FAM174C, MAMDC4, PPP1R12B, POTEM, MAN2C1, NFKBID, LLGL2, FASTK, TRAPPC10, NPHP4, TROAP, PML, SARS2, SHANK3, DPP7, AXIN1,
RAB40C, LZTS2, TNPO2, SYT9, EHMT2, IP6K2, SPNS1, FBXO44, MYCT1, RABL6, CACTIN, TJAP1, E2F1, CCDC57, ANKRD9, CTC1, PIDD1, HSF4, ZNF598, LRRN4, ZNF276, OR8D4, TMEM86B, COL11A2, PPP6R1,
IFFO1, NDUFV1, EDC4, SULT1A2, BRF1, COL27A1, PCDHGB5, LTBP3, RAD9A, VPS28, BORCS8, TRAPPC12, ABHD17A, MEGF6, CNTNAP1, KCTD1, SFXN5, WDR88, CIAO3, ITPR3, PIP4P1, C6orf136, MYH7B, HROB, ARSA,
FGF17, FIBCD1, PAX9, ARHGAP6, CLCN6, PLXNA3, GLI4, FBXW8, ATPAF2, WDR97, KLHL17, GRIN3B, ADD2, MED12, TRAPPC14, DRG2, STK11IP, ADCK5, SLC26A11, GRIPAP1, EMC9, TRHDE, DIPK1B, ZNF628, NT5C,
MAN2B2, ATAT1, HEMK1, LIME1, LTB4R2, IQSEC1, SIRT7, CLDN15, INPPL1, ASPSCR1, ARHGAP39, GRAMD1B, FCHSD1, PIEZO1, RTL8B, ANKLE1, KCNAB3, TFAP2A, PRSS53, SOX13, SH2B1, FPGT-TNNI3K, IFI44, QTRT1, LRSAM1,
GTPBP2, NAA80, LHB, PCGF3, ZFHX4, DGKD, MADD, IRF9, ZNF331, TSC1, TMUB2, CCDC78, MAN2A2, ZNF513, PHACTR4, NFRKB, PARP6, AGAP3, RECQL5, PRR5-ARHGAP8, FAAP100, RING1, PTRHD1, PFKL, RALGDS,
YJU2B, NBPF8, CLUH, GGA3, ABCC5, NPIPA2, TWIST2, SLC35E2B, INTS15, LYSMD4, C2CD3, GORASP1, CDK11A, ZBTB48, ANAPC2, TRIM41, CRTC1, TANGO2, DHDDS, RASSF1, RASSF6, TRIO, CDC25B, PPAN-P2RY11, HYAL3,
DDX41, FBXO41, PLXNB1, PRR22, TRIM52, ABR, RNPEPL1, SCARF1, MPP3, TMEM198, PROSER3, BRAT1, TRIM73, TTC38, OSBPL7, SUGP2, DOT1L, CSNK1G2, ZMYND19, INTS11, NPEPL1, TMEM63A, SMARCD3, RASSF7, MROH6,
CIZ1, MAGEF1, LRCH4, SCNN1D, CFP, ENG, PIF1, LRFN4, ACIN1, NDOR1, PPP1R12C, VPS51, MSS51, ZNF142, SUGP1, CHKB, USP20, ASAP1, WIZ, ZNF384, SUPT5H, ARAF, TBC1D3L, NCBP3, CLEC12B,
TEDC2, SPOUT1, GNB3, RASL10A, OPLAH, TRIB2, SCRIB, CHTF18, WNK1, CARMIL2, PLD2, ZNF592, ABCA7, CSAD, SLC12A4, PLOD3, AGAP9, TTBK1, GAS2L1, CHERP, ZNF205, USHBP1, ZNF768, ATXN7, CENATAC,
MIIP, UNC119, FOXD1, SNX21, PTPRS, IFT122, CCNL1, UQCR10, KANSL1, TBX2, ADAMTS9, PHLDB3, SMG1, ZNF526, ZNF512B, DUS1L, CFAP410, JSRP1, MELTF, TNK2, UBXN11, PTCH2, CPSF1, POMT2, EGFL8,
IQGAP3, JMJD7-PLA2G4B, PCDHGA3, HELZ2, EML3, EEIG1, ABCB6, LRRC75B, MYOZ3, ZNF771, MRLN, SLC2A11, MROH1, SDR39U1, BPTF, SLC33A2, IRX4, GP1BB, SPATA33, SGSM3, NAV3, POLR2L, DIP2C, WRAP73, IL18BP,
WASHC1, DPP9, EME2, MIEF2, B4GALNT4, LKAAEAR1, STAT2, ESPL1, RAPGEFL1, PLXNB2, KIF18B, SLC25A28, SPSB3, REX1BD, GP1BA, AGER, B3GALT2, SCMH1, TERT, ACAP3, MAPK12, ARHGAP27, MICAL3, SPG7, PLEKHG5,
ODF2, PITX1, PRDM15, AMDHD2, TONSL, CCDC102A, GAK, ZFTA, HPS4, MTG1, AMPH, FAM193B, UNC13B, PPRC1, PPIL2, PGGHG, NRG2, LMF2, WNK4, PHYKPL, CPT1B, OPA3, IGHMBP2, PXDN, WDR90,
GGT7, CROCC, PRELID3A, COMTD1, NDST2, ADRA1A, AMH, SEC31B, SHC2, SLC23A3, CTU1, SLC25A51, E2F4, ARL17B, BRICD5, KCTD2, TSC2, HAP1, SRF, KIF7, RELT, CDK3, MCIDAS, ECM1, SH3GLB2,
C20orf204, STARD9, ZNF319, ACSF3, KIF21B, DAB2IP, SBF1, CSNK1E, PPM1F, ZBTB17, ZFAND2A, CLK3, RBM15B, ZNF316, TRPT1, HCFC1, MAPK8IP1, ZNF213, FBXW5, MRPL38, OGDHL, ZFYVE26, RNF207, GTPBP3, GPS2,
TAF8, JRK, CYB561D1, RNF166, FOXD4L1, NUDT14, ZBTB39, PANO1, TP53INP1, MAPK7, SELENOO, ZXDB, ZDHHC11, PCDH12, NKAIN1, FKRP, OSBPL5, SHISA8, BSDC1, UCKL1, E4F1, TAOK2, SULT1A3, PLCG1, ZNF692,
NADSYN1, TRIM54, IQCE, HSD3B7, DUSP9, MRNIP, ZNF621, UCHL1, DMPK, CAPN3, OSCP1, GPR75, LRRC14, BRPF3, DVL1, U2AF1L4, SLC9A8, CHPF2, ITGB1BP2, ENGASE, FBRSL1, PPP1R16A, CCNL2, TELO2, MICALL2,
ZNF117, CACNB1, MRPS24, CASKIN2, TBC1D3B, LMNTD2, SMTN, TCF7L1, CCDC144A, LMBR1, DMWD, LDB2, ZGLP1, PLEKHG2, ERCC2, MAPK15, AGRN, ELMO3, ITGA10, ZMYND10, GUK1, LRRK1, DIP2A, TYK2, NOTCH1,
STRIP2, DUSP4, NAPRT, ABCC8, MRI1, ZSWIM8, CYP27B1, CEP85, ANO8, C12orf57, FBXL6, HMG20B, TMEM132A, HEATR6, PILRB, BARX1, MRM1, MTG2, TDRD10, PABPC1L, C17orf107, ZDHHC8, DGKQ, SGF29, LIN7B,
RHPN1, USP54, ST8SIA5, SZT2, ZNF219, TFE3, MAPK8IP3, ACADVL, PPP6R2, IKBKG, ARC, TMEM259, PAXX, TREX2, USP49, KDR, JMJD8, POLGARF, VWA7, MAP3K6, PNKP, WIF1, TOP3B, AP5B1, CCDC188,
KCNE3, HERC2, PLEKHG3, FLYWCH1, AMPD2, TTC36, CDK5RAP3, HDAC10, ARVCF, RBCK1, LLGL1, NPRL2, ZCCHC14, TRIM6-TRIM34, PCNX3, NFATC2IP, PLXNA1, NALF1, GLYR1, HOXD4, MTOR, FHIP1B, NOL3, SLC49A3, SFI1,
SPRED3, SYNGAP1, AMIGO3, TESK1, RUSC1

Study: GSE242290
